# CPC009 A549 24H-BRD-K00313977-10.0

Organism: Homo sapiens
Source: Enrichr library LINCS L1000 Chem Pert
Set type: genes differentially expressed after treatment with a drug or compound
Resource: https://clue.io/

Up-regulated or higher (53):
- WSB1 (WD repeat and SOCS box containing 1)
- LOC220594
- EDNRA (endothelin receptor type A)
- ATP2B2 (ATPase plasma membrane Ca2+ transporting 2)
- ATP6V0C (ATPase H+ transporting V0 subunit c)
- ABI2 (abl interactor 2)
- COL10A1 (collagen type X alpha 1 chain)
- HERC5 (HECT and RLD domain containing E3 ubiquitin protein ligase 5)
- FBLN1 (fibulin 1)
- KCNK1 (potassium two pore domain channel subfamily K member 1)
- CASP6 (caspase 6)
- MACROH2A1 (macroH2A.1 histone)
- PUS7L (pseudouridine synthase 7 like)
- INO80B (INO80 complex subunit B)
- VPS26C (VPS26 endosomal protein sorting factor C)
- DSTNP2 (DSTN pseudogene 2)
- DDIT4 (DNA damage inducible transcript 4)
- RPAIN (RPA interacting protein)
- MAPRE3 (microtubule associated protein RP/EB family member 3)
- APOE (apolipoprotein E)
- WASHC3 (WASH complex subunit 3)
- CA3 (carbonic anhydrase 3)
- CTDSP2 (CTD small phosphatase 2)
- LMO4 (LIM domain only 4)
- CTSZ (cathepsin Z)
- GGCX (gamma-glutamyl carboxylase)
- GAPDH (glyceraldehyde-3-phosphate dehydrogenase)
- INF2 (inverted formin 2)
- FOS (Fos proto-oncogene, AP-1 transcription factor subunit)
- FPGS (folylpolyglutamate synthase)
- ADCY9 (adenylate cyclase 9)
- PTPRO (protein tyrosine phosphatase receptor type O)
- CCN4 (cellular communication network factor 4)
- ENTPD4 (ectonucleoside triphosphate diphosphohydrolase 4)
- ABCA5 (ATP binding cassette subfamily A member 5)
- OLFM1 (olfactomedin 1)
- AOX1 (aldehyde oxidase 1)
- NRF1 (nuclear respiratory factor 1)
- GNS (glucosamine (N-acetyl)-6-sulfatase)
- ALMS1 (ALMS1 centrosome and basal body associated protein)
- CASC3 (CASC3 exon junction complex subunit)
- ENDOU (endonuclease, poly(U) specific)
- KCNJ12 (potassium inwardly rectifying channel subfamily J member 12)
- LIG3 (DNA ligase 3)
- FOXC2 (forkhead box C2)
- CD4 (CD4 molecule)
- ATP2B1 (ATPase plasma membrane Ca2+ transporting 1)
- GNL3L (G protein nucleolar 3 like)
- ITGA8 (integrin subunit alpha 8)
- ABCA6 (ATP binding cassette subfamily A member 6)
- CDC40 (cell division cycle 40)
- SLC25A46 (solute carrier family 25 member 46)
- EGFR (epidermal growth factor receptor)

Down-regulated or lower (104):
- ACOT13 (acyl-CoA thioesterase 13)
- ADAM5 (ADAM metallopeptidase domain 5 (pseudogene))
- ADARB1 (adenosine deaminase RNA specific B1)
- AKAP13 (A-kinase anchoring protein 13)
- AKTIP (AKT interacting protein)
- ALOX12 (arachidonate 12-lipoxygenase, 12S type)
- ALOX12B (arachidonate 12-lipoxygenase, 12R type)
- AMBRA1 (autophagy and beclin 1 regulator 1)
- AMH (anti-Mullerian hormone)
- ANKRD12 (ankyrin repeat domain 12)
- ANKRD2 (ankyrin repeat domain 2)
- ANKRD27 (ankyrin repeat domain 27)
- APAF1 (apoptotic peptidase activating factor 1)
- APOOL (apolipoprotein O like)
- ARHGAP26 (Rho GTPase activating protein 26)
- ARHGEF40 (Rho guanine nucleotide exchange factor 40)
- ARIH2 (ariadne RBR E3 ubiquitin protein ligase 2)
- ASB1 (ankyrin repeat and SOCS box containing 1)
- ASGR1 (asialoglycoprotein receptor 1)
- ASRGL1 (asparaginase and isoaspartyl peptidase 1)
- ATP6V1D (ATPase H+ transporting V1 subunit D)
- BTD (biotinidase)
- BTN3A1 (butyrophilin subfamily 3 member A1)
- CD47 (CD47 molecule)
- CD7 (CD7 molecule)
- CD84 (CD84 molecule)
- CD86 (CD86 molecule)
- CDC14A (cell division cycle 14A)
- CDC16 (cell division cycle 16)
- CDC27 (cell division cycle 27)
- CDH18 (cadherin 18)
- CDHR1 (cadherin related family member 1)
- CETP (cholesteryl ester transfer protein)
- CHEK1 (checkpoint kinase 1)
- CIAO3 (cytosolic iron-sulfur assembly component 3)
- CNGB3 (cyclic nucleotide gated channel subunit beta 3)
- CNOT3 (CCR4-NOT transcription complex subunit 3)
- CNOT8 (CCR4-NOT transcription complex subunit 8)
- COPZ2 (coat protein complex I subunit zeta 2)
- CORO1A (coronin 1A)
- DAPK3 (death associated protein kinase 3)
- DAXX (death domain associated protein)
- DCP1A (decapping mRNA 1A)
- DEGS1 (delta 4-desaturase, sphingolipid 1)
- DLX4 (distal-less homeobox 4)
- DRD2 (dopamine receptor D2)
- DUSP3 (dual specificity phosphatase 3)
- DYRK1B (dual specificity tyrosine phosphorylation regulated kinase 1B)
- DYRK2 (dual specificity tyrosine phosphorylation regulated kinase 2)
- EDEM1 (ER degradation enhancing alpha-mannosidase like protein 1)
- EED (embryonic ectoderm development)
- EIF4EBP1 (eukaryotic translation initiation factor 4E binding protein 1)
- EPB41L1 (erythrocyte membrane protein band 4.1 like 1)
- FERMT2 (FERM domain containing kindlin 2)
- FGF18 (fibroblast growth factor 18)
- FLAD1 (flavin adenine dinucleotide synthetase 1)
- FLJ42627 (uncharacterized LOC645644)
- FOLH1 (folate hydrolase 1)
- FRAT1 (FRAT regulator of Wnt signaling pathway 1)
- FUBP1 (far upstream element binding protein 1)
- GABRG2 (gamma-aminobutyric acid type A receptor subunit gamma2)
- GAS7 (growth arrest specific 7)
- GDF2 (growth differentiation factor 2)
- GFI1B (growth factor independent 1B transcriptional repressor)
- GM2A (ganglioside GM2 activator)
- GMIP (GEM interacting protein)
- GML (glycosylphosphatidylinositol anchored molecule like)
- GNAS (GNAS complex locus)
- GRID2 (glutamate ionotropic receptor delta type subunit 2)
- GTF2A1 (general transcription factor IIA subunit 1)
- GUCY1A2 (guanylate cyclase 1 soluble subunit alpha 2)
- HAL (histidine ammonia-lyase)
- IFI44L (interferon induced protein 44 like)
- IKBKE (inhibitor of nuclear factor kappa B kinase subunit epsilon)
- IL1B (interleukin 1 beta)
- IL27RA (interleukin 27 receptor subunit alpha)
- JMJD7 (jumonji domain containing 7)
- LAGE3 (L antigen family member 3)
- LSR (lipolysis stimulated lipoprotein receptor)
- MMP1 (matrix metallopeptidase 1)
- MYL9 (myosin light chain 9)
- NR0B1 (nuclear receptor subfamily 0 group B member 1)
- NR0B2 (nuclear receptor subfamily 0 group B member 2)
- OXCT1 (3-oxoacid CoA-transferase 1)
- PAFAH1B3 (platelet activating factor acetylhydrolase 1b catalytic subunit 3)
- PIK3C2B (phosphatidylinositol-4-phosphate 3-kinase catalytic subunit type 2 beta)
- PLEKHH3 (pleckstrin homology, MyTH4 and FERM domain containing H3)
- PSME2 (proteasome activator subunit 2)
- PTPRC (protein tyrosine phosphatase receptor type C)
- PYGL (glycogen phosphorylase L)
- QTGAL (queuosine-tRNA galactosyltransferase)
- RBM15B (RNA binding motif protein 15B)
- RFX5 (regulatory factor X5)
- RRP8 (ribosomal RNA processing 8)
- SATB1 (SATB homeobox 1)
- SNCA (synuclein alpha)
- STAMBP (STAM binding protein)
- STAT5B (signal transducer and activator of transcription 5B)
- THAP11 (THAP domain containing 11)
- TIMM10B (translocase of inner mitochondrial membrane 10B)
- TIMM17B (translocase of inner mitochondrial membrane 17B)
- XK (X-linked Kx blood group antigen, Kell and VPS13A binding protein)
- ZDHHC6 (zDHHC palmitoyltransferase 6)
- ZNF10 (zinc finger protein 10)
